Organism: Homo sapiens
Source: Enrichr library HDSigDB Human 2021
Set type: gene signatures collected for Huntington's disease research
Resource: https://www.hdinhd.org/

Genes (67):
- DYNLRB2 (dynein light chain roadblock-type 2)
- RSPO2 (R-spondin 2)
- MYB (MYB proto-oncogene, transcription factor)
- CPT2 (carnitine palmitoyltransferase 2)
- CIMAP3 (ciliary microtubule associated protein 3)
- DRC2 (dynein regulatory complex subunit 2)
- MLF1 (myeloid leukemia factor 1)
- CALML4 (calmodulin like 4)
- BBOF1 (basal body orientation factor 1)
- GDF5 (growth differentiation factor 5)
- LHX6 (LIM homeobox 6)
- CCDC157 (coiled-coil domain containing 157)
- WDPCP (WD repeat containing planar cell polarity effector)
- TRPM3 (transient receptor potential cation channel subfamily M member 3)
- SPEF1 (sperm flagellar and cilia associated 1)
- DRC9 (dynein regulatory complex subunit 9)
- TTR (transthyretin)
- SPINT2 (serine peptidase inhibitor, Kunitz type 2)
- DNAL1 (dynein axonemal light chain 1)
- EZR (ezrin)
- LEF1 (lymphoid enhancer binding factor 1)
- LMX1A (LIM homeobox transcription factor 1 alpha)
- RSPH1 (radial spoke head component 1)
- CLDN1 (claudin 1)
- NQO1 (NAD(P)H quinone dehydrogenase 1)
- E2F7 (E2F transcription factor 7)
- GMNC (geminin coiled-coil domain containing)
- OSCP1 (organic solute carrier partner 1)
- SIX3 (SIX homeobox 3)
- TMEM107 (transmembrane protein 107)
- CA14 (carbonic anhydrase 14)
- FOXJ1 (forkhead box J1)
- OOEP (oocyte expressed protein)
- ENKUR (enkurin, TRPC channel interacting protein)
- LRRC23 (leucine rich repeat containing 23)
- HTR2C (5-hydroxytryptamine receptor 2C)
- PRTG (protogenin)
- KITLG (KIT ligand)
- WNT8B (Wnt family member 8B)
- PRDM16 (PR/SET domain 16)
- IQUB (IQ motif and ubiquitin domain containing)
- CEP135 (centrosomal protein 135)
- SOSTDC1 (sclerostin domain containing 1)
- TMEM67 (transmembrane protein 67)
- CFAP52 (cilia and flagella associated protein 52)
- TSPO (translocator protein)
- PCP4L1 (Purkinje cell protein 4 like 1)
- KCNJ13 (potassium inwardly rectifying channel subfamily J member 13)
- CCDC39 (coiled-coil domain 39 molecular ruler complex subunit)
- WDR86 (WD repeat domain 86)
- CYP46A1 (cytochrome P450 family 46 subfamily A member 1)
- DMRTA2 (DMRT like family A2)
- MNS1 (meiosis specific nuclear structural 1)
- RSPO3 (R-spondin 3)
- SPA17 (sperm autoantigenic protein 17)
- PHYHD1 (phytanoyl-CoA dioxygenase domain containing 1)
- CFAP126 (cilia and flagella associated protein 126)
- LRATD2 (LRAT domain containing 2)
- CLIC6 (CLIC family member 6)
- OTX2 (orthodenticle homeobox 2)
- FAM81A (family with sequence similarity 81 member A)
- FOLR1 (folate receptor alpha)
- ECRG4 (ECRG4 augurin precursor)
- LRRIQ1 (leucine rich repeats and IQ motif containing 1)
- BUD13 (BUD13 spliceosome associated protein)
- SYNGAP1 (synaptic Ras GTPase activating protein 1)
- CCNO (cyclin O)

Set: NP1b Neural Progenitor Cell Markers PMID30078729
Study: PMID:30078729
